Gene set: sulfamerazine-3718
Species: Homo sapiens
Database: Harmonizome dataset CMAP Signatures of Differentially Expressed Genes for Small Molecules
Set type: small molecule perturbation
Association: gene-small molecule associations by differential expression of gene following small molecule perturbation
Measurement: gene expression by microarray

Increased expression (100):
- NFATC1 (nuclear factor of activated T cells 1)
- FLRT2 (fibronectin leucine rich transmembrane protein 2)
- ECM2 (extracellular matrix protein 2)
- EPHA5 (EPH receptor A5)
- CREB3L1 (cAMP responsive element binding protein 3 like 1)
- RUNX2 (RUNX family transcription factor 2)
- FNDC4 (fibronectin type III domain containing 4)
- MYH14 (myosin heavy chain 14)
- PAOX (polyamine oxidase)
- KRT9 (keratin 9)
- ESS2 (ess-2 spliceosome associated protein)
- TRIM46 (tripartite motif containing 46)
- KLHL18 (kelch like family member 18)
- SSX3 (SSX family member 3)
- RAB3GAP2 (RAB3 GTPase activating non-catalytic protein subunit 2)
- MZF1 (myeloid zinc finger 1)
- WIPI2 (WD repeat domain, phosphoinositide interacting 2)
- MEOX2 (mesenchyme homeobox 2)
- GPNMB (glycoprotein nmb)
- FBXO40 (F-box protein 40)
- RABEP1 (rabaptin, RAB GTPase binding effector protein 1)
- MCFD2 (multiple coagulation factor deficiency 2, ER cargo receptor complex subunit)
- MTCP1 (mature T cell proliferation 1)
- ATP9B (ATPase phospholipid transporting 9B)
- DNAJC4 (DnaJ heat shock protein family (Hsp40) member C4)
- ABCG4 (ATP binding cassette subfamily G member 4)
- NKAIN1 (sodium/potassium transporting ATPase interacting 1)
- TBC1D30 (TBC1 domain family member 30)
- KRT17 (keratin 17)
- CLCN4 (Cl-/H+ antiporter 4)
- DNAJB12 (DnaJ heat shock protein family (Hsp40) member B12)
- ADRA1D (adrenoceptor alpha 1D)
- PNMA8A (PNMA family member 8A)
- IRF8 (interferon regulatory factor 8)
- CASQ2 (calsequestrin 2)
- MVD (mevalonate diphosphate decarboxylase)
- IGLJ3 (immunoglobulin lambda joining 3)
- PCK1 (phosphoenolpyruvate carboxykinase 1)
- BBC3 (BCL2 binding component 3)
- SPTB (spectrin beta, erythrocytic)
- ARHGAP1 (Rho GTPase activating protein 1)
- PRKACG (protein kinase cAMP-activated catalytic subunit gamma)
- NDRG2 (NDRG family member 2)
- KAZN (kazrin, periplakin interacting protein)
- NKX2-5 (NK2 homeobox 5)
- SDHB (succinate dehydrogenase complex iron sulfur subunit B)
- MAU2 (MAU2 sister chromatid cohesion factor)
- TTLL5 (tubulin tyrosine ligase like 5)
- COL8A2 (collagen type VIII alpha 2 chain)
- RECQL5 (RecQ like helicase 5)
- COPZ2 (coat protein complex I subunit zeta 2)
- AKAP8L (A-kinase anchoring protein 8 like)
- COMT (catechol-O-methyltransferase)
- CTNS (cystinosin, lysosomal cystine transporter)
- PDGFRA (platelet derived growth factor receptor alpha)
- MMP16 (matrix metallopeptidase 16)
- TM4SF5 (transmembrane 4 L six family member 5)
- CNTNAP2 (contactin associated protein 2)
- LTBP4 (latent transforming growth factor beta binding protein 4)
- TRPV4 (transient receptor potential cation channel subfamily V member 4)
- PRPH2 (peripherin 2)
- MED27 (mediator complex subunit 27)
- PLXND1 (plexin D1)
- LY6G6C (lymphocyte antigen 6 family member G6C)
- SLC35D1 (solute carrier family 35 member D1)
- LRP1 (LDL receptor related protein 1)
- FOLH1 (folate hydrolase 1)
- LMNA (lamin A/C)
- MUC13 (mucin 13, cell surface associated)
- NLE1 (notchless homolog 1)
- ARHGEF17 (Rho guanine nucleotide exchange factor 17)
- DHX34 (DExH-box helicase 34)
- GVINP1 (GTPase, very large interferon inducible pseudogene 1)
- TUBA3C (tubulin alpha 3c)
- SVEP1 (sushi, von Willebrand factor type A, EGF and pentraxin domain containing 1)
- IGHD (immunoglobulin heavy constant delta)
- AGFG2 (ArfGAP with FG repeats 2)
- FOXO4 (forkhead box O4)
- ZNF219 (zinc finger protein 219)
- U2AF2 (U2 small nuclear RNA auxiliary factor 2)
- TTC12 (tetratricopeptide repeat domain 12)
- ARMCX1 (armadillo repeat containing X-linked 1)
- PLCL2 (phospholipase C like 2)
- GSTM5 (glutathione S-transferase mu 5)
- IL18R1 (interleukin 18 receptor 1)
- DNAH17 (dynein axonemal heavy chain 17)
- POU2F2 (POU class 2 homeobox 2)
- EGR1 (early growth response 1)
- RANBP3 (RAN binding protein 3)
- SOX21 (SRY-box transcription factor 21)
- DNAAF1 (dynein axonemal assembly factor 1)
- RXRB (retinoid X receptor beta)
- ACSL5 (acyl-CoA synthetase long chain family member 5)
- ESR1 (estrogen receptor 1)
- ANGPTL2 (angiopoietin like 2)
- ZNF345 (zinc finger protein 345)
- LDHC (lactate dehydrogenase C)
- PRKCE (protein kinase C epsilon)
- SLCO5A1 (solute carrier organic anion transporter family member 5A1)
- SORBS1 (sorbin and SH3 domain containing 1)

Decreased expression (98):
ELSPBP1, RGCC, GALT, DGCR11, CLCA1, MINDY3, ZNF286A, ECM1, PCDHGB5, EGF, TMEM51, ASB13, HSD17B14, AHSG, GLS2, PODNL1, NELL2, MAGEA5P, SNRPN, NACA2, OASL, DYM, SCIN, ERN2, LPAR3,
ZBTB3, ARL15, MX1, GCNT1, NOL10, ANKH, CORT, MRNIP, BICC1, DIO3, ZNF268, ZNF702P, KLHL29, PGCKA1, CCNO, NT5M, SPTBN2, BATF3, DDN, FBXL15, TRAC, HOXC8, CACNA2D2, PXMP4, LOC100286895,
CEP41, PRELID3A, EHBP1L1, TMEM183A, IFT70A, ARSB, RPL10L, MAP2, ZNF516, HOXC11, SLC4A3, C1QTNF3, IL33, IL2, ZNF254, H2BC14, PRF1, CHRNB2, IFI44L, SH3TC1, FBXO2, AMT, SLC16A6, ADGRB2, HOXB2,
CHRDL1, TRIM9, GEMIN8, TRIM45, SULT1B1, CYB5R2, HERC3, WDR25, OR12D2, ELAVL3, TESPA1, SARS2, ALPK1, PLA2G15, RAI2, MC1R, ZNF415, IFNA14, DSPP, H4C5, CDH19, TRIM21, RELB
